Organism: Homo sapiens
Source: CM4AI KOLF21J CRISPRi Gene Perturbation Atlas, Harmonizome

Up-regulated genes (220):
CSF1R, HTR3B, SNTN, PTPRO, SULT1C2, CPXM2, USH1G, G6PC2, PARD6G, IRX1, CYP3A4, TRIM77, DMP1, ZEB1, TAF9B, PPP1R14C, FNDC9, FPGT, CFAP20, CFHR3, CLDN9, P2RX1, PDCD1LG2, GPR62, NEU4,
CRX, CCNO, ANTXRL, CCL15, AMMECR1, SGCA, GAB4, SERINC4, SULT1A4, SLC25A31, NPPA, LBX2, SPINT4, PSMA4, ADGRA1, MPIG6B, C2orf78, MOBP, GFAP, ARHGAP36, SPMAP2L, OR2T8, GGT5, ADAM18, ANXA9,
RGS11, XKR9, CPSF4L, FAM167A, FRRS1, CXCL13, P2RY8, TNFSF10, TRA2B, XKR3, ACKR2, GRP, TSSK4, KNG1, LRRC72, B3GALT5, NAPSA, ANHX, C7orf57, MSX2, APOL6, PBX2, HIC1, FILIP1L, SBK3,
FPR3, LBP, ZNF221, MYO5B, SELP, FIP1L1, RNASEL, FBXO27, P2RX2, ANKRD62, KIAA1755, TBX5, TCP11, DNAJA2, MAL, GRXCR2, FOXE3, SPINK4, IL6, SLC45A2, ROM1, RAD51AP2, LAMB3, PTPN22, LYZL1,
PIGZ, CCZ1B, CLXN, RPL5, TAF8, CD3E, CSF3R, SERPINB8, SERPINB7, MAPK11, AGTPBP1, RAB44, SHOX2, SPINK13, FAM209B, ANKRD2, NHLH2, SHQ1, PDE6A, GOLGA7B, SYNGR4, RASAL2, SCNN1B, PAGE4, FYB1,
GNGT2, XCL2, CTXND2, CLEC3A, MAGEA12, KCNRG, PTH, DBX2, KLHL35, VSIG8, TMPRSS12, PARP15, KLK3, FBXO34, CCDC117, ZFYVE27, SLC6A8, CDC14B, MEPE, EDDM3B, SMIM19, IL12RB1, ATP6V0A4, ARFIP1, RPL11,
IL23R, TBC1D3B, UPB1, RTN4RL1, ITGA11, NYX, VAX1, ALG10B, UBA7, OC90, TGM3, NXPH4, TBCK, WNT10B, SPDYC, ZNF705D, HBZ, LY6S, HLCS, SMAD6, TRPC7, NFE2L3, EHF, NEK3, CCDC191,
ERVV-1, LTB, FOXC2, LILRA5, PLGLB2, EVI2A, SLC12A3, P2RY13, SLC22A10, ADAMDEC1, H2BK1, ZKSCAN5, CTSS, IL1A, LDOC1, IRX5, HBM, SMIM28, BTNL9, TAS2R46, TMEM259, SELL, FAM240A, OXGR1, KLK11,
WDR38, CXCL14, SLA2, CIMIP2B, RS1, GOLGA8T, CFB, NPR3, PRSS54, AMN, OAS2, NTRK1, CEACAM16, CHRFAM7A, ATP5MK, IRAG2, ABCA13, CEBPZ, CCR3, YY2

Silenced gene: LTN1
